# Pinch Mutant Sciatic Nerves GSE106413 1

Organism: Mus musculus
Source: Enrichr library RNAseq Automatic GEO Signatures Mouse
Set type: genes differentially expressed between conditions of a GEO RNA-seq study

Up-regulated or higher (250):
Gm37515, Gadl1, Samsn1, Osr1, Fibin, Nrarp, Afdn, Fgf10, Vsir, Whrn, Fbxl22, AF366264, Armh4, Dchs1, Slc16a10, Pla2g4a, Fmn1, Cma1, Sfrp4, Mmp3, Ngf, Dio2, Nat8f3, Wdr76, Myo18b,
Atp2b4, Gprasp2, Zbtb1, Ggps1, Pi16, Ssu2, Ptges3l, Ets1, Plvap, Aspn, Ptk7, Nol11, Sox8, Map4k1, Mtnap1, Tbx2, H2bc24, Pmaip1, Ca12, Gm10273, Bhlhb9, Pear1, Dpt, Cspg4, H60b,
Tmem44, Hoxa10, Mycn, Dna2, Anpep, Map3k15, Dll1, Mex3b, Snai1, Lin9, Fbp1, Gm5586, Hcst, Rgs16, Rasgef1b, Efnb2, Emilin2, Gm11879, Clcf1, Rpl10-ps6, Hivep2, Gm5857, Mmp8, Ccl21a, Ngef,
Serpina3c, Pcdh8, Gm28230, Gimap9, Spred3, Adgrb1, Aplnr, Clec4e, Abi3, Ptger3, Gm14391, Gm26920, Stard3, Cd200r1, Noct, Aopep, S1pr2, Cilp, Sfrp2, Spats2, Pmepa1, Ankrd6, Lepr, Xlr3b, G430049J08Rik,
Hspa2, Prrx1, Lratd2, Txlnb, Plet1, Icam1, Fos, Ptk2b, Polh, Pi15, Pdcd5-ps, Jam2, Atp10d, Map3k1, Cd209f, Mfap4, Gm6863, Pon3, Gjc2, Hap1, Slc7a1, 6330549D23Rik, Yeats2, Mgp, Aff3,
Asb10, Zfp618, Gdf10, Fam20a, Atp1b1, Scube3, Tns4, Cacna1g, Gm3571, Wdr3, Ltbp2, Arid3a, Smad7, Zfp715, Gm44126, Osbpl6, Rasgrp1, Calcrl, Trim30a, Id2, Nos2, Trim25, Muc2, Ezh2, Fam43a,
Alas1, Tnfrsf1b, Ptpn22, Gm9821, Egr1, Wnt2, Uggt2, L3hypdh, Gm21985, Rev3l, Atp8b2, Jag1, Mtfr2, Stk32a, Hmgn2-ps, Ces2g, Myt1, Gem, Hmga1, Gvin4, Fmo2, Larp6, Tfpi, Cap2, Cxcr4,
Camkk1, Gvin3, Gm45038, Zfp813-ps, Arl5c, Pcolce2, F5, Kif24, Astn2, Rec114, Xpnpep3, Igf2r, Ptcra, Plppr3, Cpa3, Crybg2, Midn, Tmem151b, Btg2, Sox4, Efcab11, Gli1, Oip5, Ppl, Pwwp2b,
Wfdc17, Zfp972, Duxbl1, Dkk2, Atp7b, Pnp2, Tspan11, Xlr3a, Gm11346, 4932414N04Rik, GM10040, Zfp738, Gper1, Lfng, Cplane2, Acsbg3, Ajap1, Bcl9, Slc26a7, Rapgefl1, Tcap, Apoc1, Gm14326, Itgal, Ctla2a,
Tmem69, Rit2, Akr1b8, Pgk1, Foxc2, Dpp6, Aqp1, Prkg2, Zfhx2, Zfp446, Or51e2, Plk2, Gm20878, Card10, Serac1, Insl3, Duoxa1, Klf8, Prmt9, Exph5, Kcnab1, Dgkb, Gm8494, Fcna, Gm2026

Down-regulated or lower (250):
Krabd5, Anln, Grhpr, Paqr6, Smoc1, Caly, Hdc, Lgi1, Khdrbs3, Tafa1, Cntn1, Slco3a1, Gm3755, Galm, Lysmd2, Asb18, Lsamp, Rarres2, Apoe, Hrct1, Stkld1, H2bc23, Pdlim4, Lims1, Pbx4,
Pgrmc2, Pgcka1, Hes7, Per1, Sphk1, Tgm4, Map2k5, Rimkla, Gbp2, Unc80, Bmp7, Tmem205, Gm21596, Arrdc2, Phlda3, Cyp4v3, Rpl19-ps11, Fam174c, Uba7, BC026585, Abcb10, Pigq, Pex7, Lenep, Sri,
Fgf2, GM15440, Fah, Sox6, Ahcyl, Nfia, Agpat5, Pp2d1, Sostdc1, Prdx6, Scnn1a, Eid1, Fgf9, Tsks, Ca10, Pfkl, Slc25a1, Elovl4, Irgm1, Epb41l4b, Arl3, Dpysl4, Snap25, Cers4, Rnf138,
Tmem38a, H1f4, Lrrc23, Tmem176a, Gstm6, Met, Mfsd2a, Shpk, Gfra2, Abcg3, Ado, Gm15542, Fads1, Faim, Kctd13, Stmn3, Yjefn3, Cnp, Frmd5, RP24-160I20.1, Gm11960, Hrh2, Hyal3, Degs2, Asph,
Pcdh7, Rell1, Lpcat2, Chl1, Gstk1, Nab1, Srd5a1, Adgrf4, Gpm6a, G6B, Rab3b, Tubb4a, Galnt17, Vwc2, Gpt2, Isg15, Rbms2, Ndufa13, Gm16102, Tpgs1, Brinp1, Vapa, Lrfn1, Dhrs2, Gpr37l1,
Rab33b, Hacl2, Ift22, Lysmd1, Iqcg, Fxyd1, Pradc1, Ctso, Tspan18, Bcl2l1, Snx24, Rps27a-ps2, Gm7785, Errfi1, Kdm4dl, Ifitm3, Mapt, Duxbl1, Gm14776, Edil3, Vmn2r57, Gbp3, Catsper3, Lims2, Dpysl5,
Atp1b2, Lrp8, Cmbl, Ca11, 1700024J04Rik, Crip3, L1cam, 1700020L24Rik, Rab20, Ifit1, Myo16, Phf10, Micu1, Gm2986, Cmpk2, Rdm1, Stard7, Gm11512, Olfml1, Vmn1r65, Aldh9a1, Pstpip1, 4930447C04Rik, Wnt6, St8sia5,
Rab31, Nuak2, Ntrk2, Mmd2, Scg3, Sema3e, Ism1, Slpi, Lrrc4c, Ifi47, Ldhd, Ptn, Ifit3, Zmat4, Gm20768, Mcidas, Gm9794, Prr15l, Slc10a6, Slc35f1, Amph, Gm15568, Crabp1, Snrpn, Trim21,
Phactr1, Smim19, Mx1, Mobp, Fam131c, Dhrs1, Fez1, Gpm6b, Top6bl, Parp12, Tapbp, Terf1, Fign, Grik2, Grid2, Baiap2l1, Ifit3b, Cmtm5, Zfp784, Ogfod3, Cphx1, Ncam1, Capn11, Rsph1, Cyb5r1,
Zfp202, Antkmt, Xaf1, Aldh1a1, Gm44984, Ip6k2, Bcas1, Yy2, Actr3b, RP24-502D8.3, Mapk8ip2, Prg4, Rpl17-ps8, Pdk4, Clu, Tmtc2, Ccn4, Irf7, Insrr, Entpd2, Trim41, Tlcd3a, Fggy, Eif5b, BC107364

Study: GSE106413
